# Talmapimod

Organism: Homo sapiens
Source: Enrichr library LINCS L1000 Chem Pert Consensus Sigs
Set type: genes differentially expressed after treatment with a drug or compound
Resource: https://maayanlab.cloud/sigcom-lincs/#/Download

Up-regulated or higher (245):
ABCA8, ABCC6, ABLIM1, ACOT9, ADAMTSL3, ADGRF5, ADGRG6, ADRA2A, AHCYL2, AK4, AKAP8, ALDH1A1, ALDH2, AMOTL2, ANK2, ANXA2, APOL3, AQP1, AQP3, ARHGAP26, ARHGAP29, ARHGDIB, ARHGEF6, ASPA, ATP2B4,
ATP8B1, BAG3, BDH2, BIN1, BLMH, BMP4, BPHL, C7, CAPN2, CASP10, CD200, CD302, CD99, CDC25A, CDC45, CEACAM6, CES1, CHRDL1, CLDN10, CLDN8, CLU, CNN3, COBL, CPE, CRABP1,
CREB3L2, CSRP2, CTSH, CX3CL1, CX3CR1, CXCL14, CYP27B1, CYP4B1, DCHS1, DEFB1, DKK1, DNAJA3, DNAJB1, DNAJC7, DPYSL3, DUSP6, ECM2, EFEMP1, EIF2S3, EIF5A, ELOVL5, ENGASE, ENTPD4, EPB41L2, ESRRG,
F3, FABP7, FAM184A, FAXDC2, FBLN5, FGF9, FGFR1, FGFR4, FILIP1L, FMO1, FMO2, FNBP1, FOLR1, FRZB, GABPB1, GABRP, GAL, GALNT11, GALNT6, GIMAP4, GIMAP6, GNAS, GOLGA8H, GPRASP1, GPRC5B,
GSTA1, GTPBP8, HBB, HELLS, HIPK1, HLA-DQA1, HNRNPA3, HNRNPH1, HOPX, HSP90AA1, HSP90AB1, HSP90B1, HSPA12A, HSPA1A, HSPA6, HSPA8, HSPB8, HSPD1, IFI16, IL17RB, IL18, ITM2A, KLF2, KLHL3, KLK10,
KPNB1, KRT1, KRT2, KRT5, LDB2, LGI1, LIMCH1, LMO2, LRRC37A3, LSM5, LYN, LZTS3, MAB21L1, MAOB, MAPRE2, MATN2, MCM5, MECOM, MEIS1, MEIS2, MICB, MPZL1, MSLN, MSX1, MT1E,
MT1F, MYRIP, NAP1L1, NDRG2, NEDD9, NES, NFIB, NID1, NPHS2, NPIPB3, NRN1, NUDT4, OGN, OLFML1, PALMD, PARM1, PCOLCE2, PDGFRA, PDIA3, PDLIM2, PDZD2, PEG3, PELI1, PLBD1, PLLP,
PLPPR4, PLTP, PODXL, PPP1R15A, PPP2R2B, PRKCA, PRKCQ, PRKD3, PVALB, QKI, RAP1B, RAPGEF2, RASGRP1, RASL11B, RBPMS, RFTN1, RGS4, RGS5, RIPK2, RNASE2, RNF11, RNF167, RXYLT1, S100A2, SAMD4A,
SCML1, SEC63, SLC16A2, SLC35F2, SLC43A3, SLC6A14, SLC7A7, SMURF2, SNX11, SORBS1, SORBS3, SPARC, SPARCL1, SPINK2, SPINK5, SPTBN1, SSPN, SSR3, STOM, SULT1C2, TACC1, TAGLN, TARBP1, TARP, TEK,
TFCP2L1, TMEM255A, TNFSF10, TOMM20, TRMT2B, TSC22D2, TTR, TUBA4A, TUBB2A, TUBB2B, TYRP1, U2AF1, UBA6, UBB, USP7, WWC2, YWHAH, ZC3HAV1, ZFPM2, ZWILCH

Down-regulated or lower (249):
S100P, HSD17B2, GPRC5C, KCNK3, KRT18, CKS2, MMP3, MRFAP1L1, RXRA, PAK1, CHMP4A, PCNA, VCAM1, RUNX3, S100A8, EVI2A, DES, NR4A2, CLDN3, SPON1, NAT1, CREB1, SLC16A6, CSTB, MYBPC2,
GALE, E2F2, PPIC, CYBA, UBE2E3, GOLT1B, NNMT, ZMAT3, SAMSN1, GSPT2, CYP1B1, LRRC15, CHMP6, AKR1C2, TFF1, SATB2, TIGAR, MRPS30, MAGED1, TMPRSS3, TKTL1, CKM, PERP, MRPS16, MYH2,
KRT20, ZNF226, NUDT11, SLC38A1, CLNS1A, SGPP1, INHBA, FUCA1, STAT1, COL16A1, AAMDC, RAB38, MLLT11, PTP4A3, SCG5, RRAGA, TXNDC9, POLR2L, EGR1, DEPTOR, COL1A2, DHRS2, APOLD1, DPM3, TGDS,
CRIP2, SKAP2, SH3BP4, PTER, GPNMB, IGFBP6, FST, BNIP3, PTGS2, MOB4, NADK, SUGCT, HOXA5, AKR7A2, PDGFC, NBL1, NARS2, KLHL9, FAP, GAPDH, MLPH, TNC, SRD5A1, BCL10, TIMM8B,
MPV17, HK2, MGAT4B, CA12, APMAP, TGM2, RCBTB1, ALOX5, DLX2, TSC22D1, CPNE1, SLCO4A1, CREM, NAGK, CFB, ORMDL2, COL6A3, HSPB7, KYNU, MAGEA3, SPEN, AKR1C3, KRT19, POLD4, ROBO1,
MB, ATP2A3, TCL1A, RELB, CD52, DDIT4, KRT7, IL24, SCAND1, TIMM9, ADO, TBC1D9, BCL2A1, DSP, TNNC2, ST6GALNAC2, MTA1, PLEC, TYMP, ERBB3, ITPK1, CDKN1A, ID1, TAX1BP3, MYL2,
CBLB, PFKM, ANGPTL4, TST, ZBED5, DNAJC12, TPBG, TPP1, SLC39A6, MAD1L1, VEGFC, SSBP2, TNNI2, AGR2, NRCAM, NXN, MRPL57, IRF9, CDC25B, RAB20, CHN2, TFF3, SULF1, FXYD3, NQO1,
ANKRD10, TNNT1, PDK4, TFAP2C, LRP12, CA2, MAGEA12, PSMD10, S100A4, KCNN3, KIF20A, PRDX4, PTGES, KLHL41, DLGAP5, CNPY3, TMEM106B, ACP5, BASP1, UCHL3, CKAP2, E2F5, TGFB1, CDK1, LGALS4,
ABCC4, ZKSCAN1, FLNB, HMG20B, SCUBE2, HMGCL, MUC13, CRNKL1, PIAS3, COMMD3, IFI6, EFHC1, HLA-DQB1, RARRES1, CCNG2, ARPC1B, TSPAN13, CLGN, COMP, RAMP1, CXCL5, AMDHD2, TSPAN4, CD9, GSE1,
ADNP, IFI30, PLXNB2, RASA1, TRAPPC4, MAGEA1, CCDC92, MYOF, MAGEA6, POSTN, KDM5B, CLIC3, STEAP1, ETNK1, PPP2R5A, IGFBP4, MAGEA4, FOXO4, LY6E, CAMK2N1, INPP5A, CRISPLD2, UBQLN2, SLC1A1
